# CPC002 VCAP 6H-bay 11-7821-10.0

Organism: Homo sapiens
Source: Enrichr library LINCS L1000 Chem Pert
Set type: genes differentially expressed after treatment with a drug or compound
Resource: https://clue.io/

Up-regulated or higher (22):
- ERLIN1 (ER lipid raft associated 1)
- CRTC3 (CREB regulated transcription coactivator 3)
- CRY2 (cryptochrome circadian regulator 2)
- CRTAP (cartilage associated protein)
- PTK2B (protein tyrosine kinase 2 beta)
- NPR2 (natriuretic peptide receptor 2)
- GAP43 (growth associated protein 43)
- ARHGAP35 (Rho GTPase activating protein 35)
- LYRM1 (LYR motif containing 1)
- AMZ2 (archaelysin family metallopeptidase 2)
- ALDOB (aldolase, fructose-bisphosphate B)
- TMEM258 (transmembrane protein 258)
- APLNR (apelin receptor)
- SYNGR3 (synaptogyrin 3)
- PPP2R5D (protein phosphatase 2 regulatory subunit B'delta)
- ATAD2 (ATPase family AAA domain containing 2)
- CDHR1 (cadherin related family member 1)
- CYP2W1 (cytochrome P450 family 2 subfamily W member 1)
- SMYD3 (SET and MYND domain containing 3)
- PLPBP (pyridoxal phosphate binding protein)
- IGF1R (insulin like growth factor 1 receptor)
- RBM15B (RNA binding motif protein 15B)

Down-regulated or lower (27):
ABI2, ADAP1, ADRA1A, ALDH9A1, ALDOA, ATP5PO, CASP6, CEP135, CLEC1B, CUL9, EHBP1, IDUA, IKBKB, KYAT3, L1CAM, LAMB4, LST1, MLEC, MTMR8, OPRM1, PAFAH1B3, PLEKHH3, RREB1, SLC26A1, SOX11,
TMT1A, WASHC4
